# minocycline-2405

Organism: Homo sapiens
Source: Harmonizome dataset CMAP Signatures of Differentially Expressed Genes for Small Molecules
Set type: small molecule perturbation
Association: gene-small molecule associations by differential expression of gene following small molecule perturbation
Measurement: gene expression by microarray

Increased expression (99):
- ACACB (acetyl-CoA carboxylase beta)
- ANKRD13C-DT (ANKRD13C divergent transcript)
- AP4S1 (adaptor related protein complex 4 subunit sigma 1)
- APAF1 (apoptotic peptidase activating factor 1)
- APOL6 (apolipoprotein L6)
- AQP4 (aquaporin 4)
- ARID3B (AT-rich interaction domain 3B)
- ATF3 (activating transcription factor 3)
- ATF5 (activating transcription factor 5)
- ATOSB (atos homolog B)
- ATXN2L (ataxin 2 like)
- BHMT2 (betaine--homocysteine S-methyltransferase 2)
- BORCS6 (BLOC-1 related complex subunit 6)
- BTF3P11 (basic transcription factor 3 pseudogene 11)
- CCDC181 (coiled-coil domain containing 181)
- CDC42BPA (CDC42 binding protein kinase alpha)
- CHAC1 (ChaC glutathione specific gamma-glutamylcyclotransferase 1)
- CHRNA4 (cholinergic receptor nicotinic alpha 4 subunit)
- CLCN4 (Cl-/H+ antiporter 4)
- CLEC4A (C-type lectin domain family 4 member A)
- CNKSR2 (connector enhancer of kinase suppressor of Ras 2)
- CTH (cystathionine gamma-lyase)
- CTNNA1 (catenin alpha 1)
- CXCR3 (C-X-C motif chemokine receptor 3)
- DDIT3 (DNA damage inducible transcript 3)
- DDIT4 (DNA damage inducible transcript 4)
- DIMT1 (DIM1 rRNA methyltransferase and ribosome maturation factor)
- DSC3 (desmocollin 3)
- DTNA (dystrobrevin alpha)
- EFNA3 (ephrin A3)
- FLJ11292
- FLJ21369
- FYN (FYN proto-oncogene, Src family tyrosine kinase)
- GARNL3 (GTPase activating Rap/RanGAP domain like 3)
- GPR3 (G protein-coupled receptor 3)
- GRM8 (glutamate metabotropic receptor 8)
- HAPLN1 (hyaluronan and proteoglycan link protein 1)
- ICA1 (islet cell autoantigen 1)
- IGLJ3 (immunoglobulin lambda joining 3)
- IMPG2 (interphotoreceptor matrix proteoglycan 2)
- INHBE (inhibin subunit beta E)
- KDM7A (lysine demethylase 7A)
- KIF1C (kinesin family member 1C)
- KYNU (kynureninase)
- LIMD1 (LIM domain containing 1)
- LY96 (lymphocyte antigen 96)
- MAP3K12 (mitogen-activated protein kinase kinase kinase 12)
- MFAP3L (microfibril associated protein 3 like)
- MOCOS (molybdenum cofactor sulfurase)
- NEBL (nebulette)
- NOL3 (nucleolar protein 3)
- NPEPL1 (aminopeptidase like 1)
- NPPA (natriuretic peptide A)
- OVGP1 (oviductal glycoprotein 1)
- PCK2 (phosphoenolpyruvate carboxykinase 2, mitochondrial)
- PCLO (piccolo presynaptic cytomatrix protein)
- PDGFRL (platelet derived growth factor receptor like)
- PDLIM2 (PDZ and LIM domain 2)
- PECR (peroxisomal trans-2-enoyl-CoA reductase)
- PGAP3 (post-GPI attachment to proteins phospholipase 3)
- PHC1 (polyhomeotic homolog 1)
- PHF20 (PHD finger protein 20)
- PLD1 (phospholipase D1)
- PLXNA3 (plexin A3)
- POU4F1 (POU class 4 homeobox 1)
- POU5F1P3 (POU class 5 homeobox 1 pseudogene 3)
- PPARD (peroxisome proliferator activated receptor delta)
- PRELP (proline and arginine rich end leucine rich repeat protein)
- PSAT1 (phosphoserine aminotransferase 1)
- RASAL2 (RAS protein activator like 2)
- RCAN3 (regulator of calcineurin 3)
- RETREG1 (reticulophagy regulator 1)
- ROCK2 (Rho associated coiled-coil containing protein kinase 2)
- RPS6KA2 (ribosomal protein S6 kinase A2)
- SBSPON (somatomedin B and thrombospondin type 1 domain containing)
- SEC14L1 (SEC14 like lipid binding 1)
- SERHL2 (serine hydrolase like 2)
- SLC12A4 (solute carrier family 12 member 4)
- SLC2A8 (solute carrier family 2 member 8)
- SLC48A1 (solute carrier family 48 member 1)
- SLC7A11 (solute carrier family 7 member 11)
- SNX1 (sorting nexin 1)
- SOS2 (SOS Ras/Rho guanine nucleotide exchange factor 2)
- STBD1 (starch binding domain 1)
- STC2 (stanniocalcin 2)
- STRA6 (signaling receptor and transporter of retinol STRA6)
- TBCD (tubulin folding cofactor D)
- TFDP3 (transcription factor Dp family member 3)
- TMBIM1 (transmembrane BAX inhibitor motif containing 1)
- TNK1 (tyrosine kinase non receptor 1)
- TPM3 (tropomyosin 3)
- TPP1 (tripeptidyl peptidase 1)
- TRIB3 (tribbles pseudokinase 3)
- UBXN1 (UBX domain protein 1)
- USP29 (ubiquitin specific peptidase 29)
- WARS1 (tryptophanyl-tRNA synthetase 1)
- WIPI1 (WD repeat domain, phosphoinositide interacting 1)
- WIZ (WIZ zinc finger)
- ZMYM5 (zinc finger MYM-type containing 5)

Decreased expression (99):
ADGRA3 ADM AHDC1 ALS2CL ASB7 ATAD5 BAG3 BAHD1 C1orf105 CBR1 CCDC71 CCNA1 CLCN6 CORO7 CPTP CRISPLD2 CTNNBL1 DDN DEAF1 DFFB DHCR24 DIXDC1 DNAJA1 ENDOG FAM53B
FBXL6 FKBP4 GCLM GIT1 GRAMD1B GRWD1 GTF3C5 HAMP HSPA8 HSPH1 IDI1 IREB2 KCNA3 KLHL21 KMT5A LAIR2 LAMP5 LGR4 LIN7A MANF MAP6D1 METRN MFSD11 MINAR1 MREG
MSMO1 MYBL2 NBEAL2 NCS1 NOL6 NPFFR1 NPIPB15 NT5DC3 OR7E47P PKN1 POP1 POR PRKG2 PRMT7 PRTN3 PUS7L PYCR3 RAB3A RARS1 RBM42 RFTN1 RNF122 RNF31 RPAP2 SALL2
SAV1 SDF2L1 SLC22A14 SLC29A2 SLC2A4RG SLC39A4 SLC5A6 SPON2 SQLE SREK1IP1 STARD8 SULT1B1 SYNJ2BP TERT TGM5 THOP1 TIMM22 TLCD3A TRAPPC2L TRPV2 TSLIG3A TTPAL UNC13B ZNF215
